estradiol_mouse_uterus_GSE23072_ligand:77
Mus musculus, Enrichr library Ligand Perturbations from GEO

Study: GSE23072
Set type: genes differentially expressed after treatment with a ligand
Resource: http://www.ncbi.nlm.nih.gov/geo/

Up-regulated or higher (181):
Rpl39, Mt1, Ifi27l2a, Pmp22, Cfb, Fau, Tnpo1, Rps27, Cacybp, S100g, Gpd1, Lpl, Rps27a, Rpl37a, Gdpd3, Rps3, Lims2, Plin2, Ca3, Cd36, Ogn, Lgals1, Ifi27, Creld2, Trp53inp2,
Tmem158, Ahsa1, Hsp90b1, Prap1, Igfbp6, Ctla2a, Cd1d1, Map3k6, Rpl9, Mt2, Gm13112, Fabp4, Rpl35, Msrb1, Slc39a4, Lamp1, Prkar2b, Postn, Etfb, Serpinh1, Penk, Ndufc2, Tm4sf1, Nnmt, Mgp,
Galnt15, Hp, Nudc, Ivns1abp, Klf10, Ctsd, Ifitm1, Cidec, Dbi, Rarres2, Ccdc80, Cfd, Rps12, Rps18, Slc7a8, Angptl4, B2m, Rps27l, Rps7, Tpt1, H2-Q4, Ighm, Rps29, Gstm1, Rpl7a,
Ctss, Rplp1, Rps2, Lyz2, Pigt, Eif4a2, Rpl41, Nid1, Ctsl, Dynll1, Gsto1, Ckmt1, Slc2a12, Sprr2a1, Wfdc2, Thrsp, Lyz1, Ltbp4, Hsp90aa1, Hsp90ab1, Uba52, Ccl6, Gpt2, Cav1, Sncg,
Hspa8, H4c6, Ctla2b, Inmt, Serf2, Plin4, Apoe, Adipoq, Ubb, Anxa1, Ltf, Rmrp, Lrg1, Ramp2, Txnip, Sult1a1, Plac9, Id1, Vps28, Slc5a11, Aqp1, Spp1, Rpl13, S100a10, Coch,
Cys1, Ptprz1, Id3, Rplp2, Nupr1, Retn, Rps15a-ps4, Acsl1, Cbr2, Cnn3, Phlda3, Ndufa13, Bcl6, mt-Co2, Jchain, Mat2a, Rps24, Pdzk1ip1, Manf, H2bc14, Apol6, Rpl26, Rps23, Hspb1, Cst3,
Ly6c2, Tmsb4x, Plet1, Rbp4, Hsph1, Slc25a4, Fxyd4, H2bc4, Rps4x, Gpx1, Rps19, Hspb8, Rpl11, Klf4, Rgcc, Naca, Tsc22d3, Hspa5, Agpat4, Htra3, Fam110d, Sult1d1, Calb1, Sparc, Hdc,
Myl6, Pck1, Cdo1, Rps17, Serpina1d, Serinc3

Down-regulated or lower (419):
Cox17, Nucleolin, Itgb4, Cd24a, Thra, Cd81, Cdkl1, Pkig, Atp5mc3, Nenf, Sf3a3, Rpl19, Ptprf, Zfp36l1, Polr3gl, Mical1, Tuba1c, Erf, Dexi, Ngdn, Sdc4, Adgra2, Acta2, Srsf5, Sfrp2,
Ddr1, Sharpin, Scd2, Eif3h, Irf6, Acat1, H3f3b, F11r, Mamdc2, Eif3g, Gas6, Nono, Cd34, Tmem123, Morf4l1, C3, Ddx17, Rpl13a, Rpl23, Eif3m, Ssbp4, Ktn1, Vdac2, Rnf187, Fbln1,
Rps5, Ctdsp1, Cyb5b, Tspan13, Mylk, Cebpd, Resf1, Stambp, Fhl1, Pdap1, Pgk1, Cnbp, Ccdc85b, Pbxip1, Casp2, Prr15, Ctnnb1, Rps20, Krt7, Cish, Xist, Fermt2, Actg1, Gabarapl1, Rpl17,
D10Bwg1070e, Cep170b, Lrrc17, Ier3ip1, Zbtb4, Jund, Atp5f1c, Hbb-bt, Mgat4b, Khk, Itgb5, Rassf7, Ptprs, Cyb5r3, Fxyd6, Csde1, Ldlr, Pi4ka, Dbndd2, Clmp, Adra2a, Eml2, Rnf169, Rgma, Plekho1,
Maged1, Gm6548, Grn, Epb41l4b, Wasf2, Ezr, Cldn5, Atp1b3, Sparcl1, Mfge8, Hnrnpa3, Rpl8, Sub1, Rgs2, Slc35b2, Fance, Ndst1, Lum, Cox6c, Mpzl2, Prmt1, Ckb, Sem1, Ptms, H2az2,
Hmgn2, Ankrd11, Plin3, Shtn1, Sirt3, Pelo, Dlg3, Pgrmc1, Rps11, Dnal4, Gstp1, Srf, Mcm6, Sphk1, Sdf2, Wtip, Hic1, Rpl36a, Ctnna1, Crip2, Rpl22, Tcf25, Timp3, Hnrnph1, Timm44,
Myl9, Pcp4, Dctn6, Scap, Use1, Golga4, Ppp2r2d, H2-T10, Celsr1, Rpl36, Krt18, Itpr3, Kctd1, AY036118, Rbm3, Paox, Plekhs1, Scx, Pacsin3, Chaserr, Clta, Vdac1, Ddit4, Actn4, Atp1a1,
2310010J17Rik, Osbpl5, Snhg18, Erdr1x, Gpi1, Glud1, Mmp14, Nrbp2, 0610009L18Rik, Ehmt2, Timp2, Bok, S100a6, P4hb, Thy1, Blnk, Phpt1, Myh11, Atp5f1a, Hoxa11, Ddah2, Mgrn1, Rpl3, Pabpn1, Tmem141,
Tsen34, Gsn, Adgrg1, Wt1, Lmna, Rack1, Igfbp7, Ldhb, Gm6607, Tgif2, Polr2g, Ptma, Tra2a, Scrib, Fbl, Grb7, Lsm4, Pigp, Pura, Arhgef25, Dcn, Coa3, Tkt, Hint1, Txndc17,
Srrm2, H3f3a, Emp2, Gm9757, Sin3b, Gpc1, Nelfb, Clasrp, Fcsk, Gata2, Hnrnpk, Rpl15, Hoxa10, Rpl30, Nudt4, Cbx7, Krt8, Atf5, Psmd3, Tnni2, Hnrnpu, Arhgef17, Sugp1, Pdcd6, Actr3,
Ssbp3, Tmem109, Slc25a11, Rpl6, Lsr, Rpl18a, Hdac5, Ccnd2, Sun1, Vasn, Dcaf11, Zkscan17, Stx4a, Csrp1, Neat1, Myl12b, Pttg1, Pcp4l1, Dbp, Erh, Armcx2, Hyi, Rab15, Fam171a2, Gmpr,
Sqstm1, Chchd10, Mal2, Echs1, Zbtb12, Emp1, Rhoc, Hnrnpf, Ndufb11, Mpzl1, Slc16a11, BC017158, Pink1, Cdh1, Kcnj8, Mknk2, Acbd4, Calm2, Nsmce4a, Rpl22l1, Tnnc2, Pdgfrb, Zfp687, Ftl1, Fam168b,
Galt, Agrn, Efnb2, Cox7a2l, Laptm4a, Lars2, Marchf8, Tcf7l1, Ppp1r14b, Ddrgk1, Haus4, Rpl4, Tgfbi, Meis2, Anpep, Antkmt, Rpl18, Srebf1, Clic1, Rps13, Cox14, Ptpra, Pdxk, Sec61a1, Selenbp1,
Slc2a1, Cnn1, Erp29, Hacd3, Cbr3, Nceh1, Ift122, Wdr1, Sart3, Oat, Rps6, Rpsa, Top3b, Tmed9, Nsg2, Cbx6, Polr2m, Fmnl3, Utp11, Urah, Adamdec1, H3c14, Cirbp, Fryl, Avpi1,
Selenop, Cbr1, Ccn2, Zfand1, Gas5, Nkd1, Grcc10, Lypla2, Ppp3ca, Slc6a6, Clstn1, Map3k1, Myh9, Rps9, Cdkn1c, Mrps6, Cldn7, Cnn2, Pcbp1, Luc7l3, Rpl28, Tbcc, Chmp7, Igf2r, Rsrp1,
Pagr1a, 2310043M15Rik, Msh6, Cdc37, Arhgap35, Rpl32, Ckap4, Ssrp1, Ybx1, Rbx1, Ctdsp2, Pgap4, Hs6st1, Acaa2, Rps8, Arl2bp, Sf3b2, Pabpc1, C1qbp, Echdc2, Pdgfa, Fbrsl1, Fus, Rnf7, Pdzrn3,
Upk3bl, Rps16, Stk25, Hprt1, Palld, Lama5, Maob, Hnrnpr, Dapk2, Snx17, Tpm2, Nfkbia, Fth1, Eif3l, Dazap2, Hnrnpab, Siva1, Ppp1cb, Dab2ip
